Organism: Homo sapiens
Source: BioGRID ORCS
Library: Extended Knockout Library (EKO) (CRISPRn, knockout, Cas9)
Format: Pool, positive and negative selection
Genes scored: 18923
Analysis: MAGeCK-MLE
Hit criterion: Score.2 (FDR) < 0.05
Study: Chagraoui J (2021), PMID 33417871

Hits (33):
- KBTBD4 (kelch repeat and BTB domain containing 4): Beta Score 3.2
- IKZF1 (IKAROS family zinc finger 1): Beta Score 2.95
- TP53 (tumor protein p53): Beta Score 2.6
- AHR (aryl hydrocarbon receptor): Beta Score 1.67
- ARNT (aryl hydrocarbon receptor nuclear translocator): Beta Score 1.53
- STAT5B (signal transducer and activator of transcription 5B): Beta Score 1.52
- NUDCD3 (NudC domain containing 3): Beta Score 1.5
- HSP90AA1 (heat shock protein 90 alpha family class A member 1): Beta Score 1.47
- CDKN1A (cyclin dependent kinase inhibitor 1A): Beta Score 1.45
- BTAF1 (B-TFIID TATA-box binding protein associated factor 1): Beta Score 1.41
- GABPB1 (GA binding protein transcription factor subunit beta 1): Beta Score 1.26
- GPI (glucose-6-phosphate isomerase): Beta Score 1.21
- DNAJA1 (DnaJ heat shock protein family (Hsp40) member A1): Beta Score 1.19
- KAT7 (lysine acetyltransferase 7): Beta Score 1.13
- AHSA1 (activator of HSP90 ATPase activity 1): Beta Score 1.08
- CCDC6 (coiled-coil domain containing 6): Beta Score 1.02
- STIP1 (stress induced phosphoprotein 1): Beta Score 0.991
- NR3C1 (nuclear receptor subfamily 3 group C member 1): Beta Score 0.969
- FBXO42 (F-box protein 42): Beta Score 0.958
- HSPA8 (heat shock protein family A (Hsp70) member 8): Beta Score 0.916
- HDAC1 (histone deacetylase 1): Beta Score 0.766
- RPS25 (ribosomal protein S25): Beta Score -0.5
- NUP88 (nucleoporin 88): Beta Score -0.597
- PLEKHM2 (pleckstrin homology and RUN domain containing M2): Beta Score -0.712
- PPM1D (protein phosphatase, Mg2+/Mn2+ dependent 1D): Beta Score -0.721
- NLRC5 (NLR family CARD domain containing 5): Beta Score -0.749
- TMEM165 (transmembrane protein 165): Beta Score -0.758
- FXN (frataxin): Beta Score -0.785
- ANAPC5 (anaphase promoting complex subunit 5): Beta Score -0.85
- DHX35 (DEAH-box helicase 35): Beta Score -0.871
- SEPSECS (Sep (O-phosphoserine) tRNA:Sec (selenocysteine) tRNA synthase): Beta Score -0.877
- LRP8 (LDL receptor related protein 8): Beta Score -0.957
- YARS1 (tyrosyl-tRNA synthetase 1): Beta Score -0.98

Screen: Increased/decreased drug resistance in OCI-AML-5, UM171 800 nM
Hit genes with a positive beta score show increased resistance to UM171 upon KO|Hit genes with a negative beta score show increased sensitivity to UM171 upon KO
Cells: OCI-AML-5 (Acute Myeloid Leukemia Cell Line)
Setup: Drug Exposure, 8 Days, UM171 800 nM
Phenotype: response to chemicals
